CPC008 HT29 6H-BRD-K67619794-10.0
Homo sapiens, Enrichr library LINCS L1000 Chem Pert

Set type: genes differentially expressed after treatment with a drug or compound
Resource: https://clue.io/

Up-regulated or higher (10):
- BLOC1S1 (biogenesis of lysosomal organelles complex 1 subunit 1)
- GNG13 (G protein subunit gamma 13)
- ABHD4 (abhydrolase domain containing 4, N-acyl phospholipase B)
- RRP1B (ribosomal RNA processing 1B)
- HNRNPH2 (heterogeneous nuclear ribonucleoprotein H2)
- APBB2 (amyloid beta precursor protein binding family B member 2)
- ABHD2 (abhydrolase domain containing 2, acylglycerol lipase)
- ASIC2 (acid sensing ion channel subunit 2)
- FAM184A (family with sequence similarity 184 member A)
- ARID4A (AT-rich interaction domain 4A)

Down-regulated or lower (11):
ATP1B1, TCFL5, DMWD, HUNK, CEP104, KRT31, IMPDH1, PPIA, PREPL, ASAP2, AAGAB
